CDK4 knockdown 96h A375
Homo sapiens, Enrichr library L1000 Kinase and GPCR Perturbations

Set type: genes differentially expressed after knockdown, knockout, mutation or overexpression of the named gene
Resource: https://clue.io/

Up-regulated or higher (300):
CCDC87, MGC2889, PKNOX1, SMR3B, AVPR1A, CYP2W1, DKFZP434C153, CARMIL1, C6orf47, TRPM8, STXBP5L, IGSF9B, SP110, RAB6B, PRPS1L1, TBX6, PRLH, TRIM13, AKAP4, PHAF1, ERICH1, GPR45, FAM106A, LARGE1, SLC24A2,
PLAAT2, SLC18A3, TEK, GP5, SP100, WWP2, SFRP5, PDZD7, SCN11A, STX4, IFNB1, THPO, DOCK9, ATP2B3, MTMR8, PCDHA2, LMF1, PCDH11X, SCN2B, JAK3, TBX1, ATP8B3, SPIDR, APOL2, ADARB2,
NCOA3, RNF122, FZD9, TBX4, CACNG5, SUPT7L, PVT1, GLRA1, TTTY2, RBM17, OPRM1, LY6G6E, TRAK1, H2BC13, NEK1, ZNF224, TACR1, FLJ11710, DOCK3, PCYT1B, OVOL2, TRBC2, DRD3, AKIRIN2-AS1, SLC49A3,
GARNL3, MAPK4, FABP2, SPTLC3, KIR2DL4, SPP1, H2BC11, OR2F1, MAG, CYLC2, SIRT5, DDR1-DT, TRGV5, FOXD2, AGFG2, OR7A10, MRTFA, P2RX3, GML, NOP16, FRMD4B, CPLX2, IL17B, KCTD17, IBA57,
CCT4, SPATA31C2, DRICH1, ANKRD36BP2, NR5A1, KIAA1654, C5AR2, FOXO4, ADAM8, TMPRSS5, PRY, PDIA2, TONSL, CRYBB2P1, RFPL1S, ASCC1, GTPBP1, CNPY4, SSTR5, HTN3, DNASE2B, ADCY10, USP49, SLC19A4P, ZBTB14,
TMEM238L, GRAP, RRN3P1, ZNF44, DCAF13, RYR2, TEX41, LOC100294145, SLC22A13, L3MBTL1, CNOT4, WSCD2, HTR2C, S100A6, OR3A2, DRD1, KDM4A, EXOC6B, OR2H1, TRIM15, OR10H2, OR2B2, LINC03124, TTC22, CT62,
MMP27, NR2E3, CEP41, NPFFR1, GCNT4, MMP15, SLC12A4, DDX27, LOC100287590, MC5R, VAV2, TBX2, EPO, OR7E19P, DLGAP1, PGPEP1, ANKRD53, LINC00474, TRPC5, DOCK5, NUDT7, CRYGB, ZC2HC1C, NFAT5, DNAH9,
KLF17P1, RNLS, PKD1L1-AS1, EXOC7, GCKR, ADCY9, LOC100130354, TRPC6, ECE2, TP53BP1, NNMT, ZNF81, INSL6, UNC5C, HOXC10, CTAGE11P, SMR3A, PPP4R4, TERF2, ZKSCAN3, PTGS2, LINC01565, C22orf31, PPBPP2, ZNF205-AS1,
GABARAPL3, KIF25-AS1, SLC1A7, RPS6KA6, MGAT3, HERC2P3, ZXDB, TIGD6, NPHP1, SCN7A, HNF4A, LRRC3, OTOF, BPESC1, FMO6P, EXOG, MTNR1A, ZNF701, GRM8, NBR2, MROH9, IL23A, CTAGE1, CCT8L2, PRX,
VEZT, GRTP1, PAPOLG, MBL1P, ANKMY1, EDA, ITSN2, ZNF391, VENTXP1, SLIT3, GNL1, LOC51145, TSKS, UBQLN3, CMA1, WDR45, ACKR5, OR1E1, NOX3, IZUMO4, C13ORF41, RPS2P45, LOC100093698, RARS2, HTN1,
SH3TC2, CSF2, MOK, HCG4B, MCF2, ETV6, MUC7, MAGEB3, LRRN2, NRIP2, WTAP, LRAT, CYSLTR2, IL1A, MR1, MAPRE3, CACNA1G, NAG18, SAA3P, PCDH1, HTR7, SYT12, PCDHB8, IFNA10, LINC00652,
SOCS3, MGC4859, TBXA2R, WNT11, NEUROG3, SBSPON, SOX30, CHRNE, FLJ11292, MVP, PDX1, SGCD, IL1B, PPIA, CST2, RFX3, BTG4, ZNF440, IFT54, P2RX2, LCOR, MINAR1, PLA2R1, ONECUT1, MYOG

Down-regulated or lower (300):
AAAS, ACTN3, ADGRE3, AGAP2, ALDH7A1, AMELY, ANAPC15, APC, ARHGAP33, ARHGEF11, ASH1L, ATAD5, ATF7, ATG16L1, ATP5MC2, ATP6V0A1, AURKA, B4GALNT1, BAZ2A, BICRA, BIRC5, BLTP1, BRF1, C2CD5, CACNA1A,
CACNA1S, CACNB1, CACNG1, CACTIN, CAD, CAMK2A, CATSPERG, CCNA2, CCNF, CD3E, CDC25A, CDCA8, CDK3, CDK4, CDKL5, CDT1, CEBPA, CENPA, CENPT, CEP55, CNGA3, COX8A, CPNE7, CRHR2, CRTAP,
CRYAA, CTDSP2, DCAF15, DCLRE1B, DCTN2, DDX28, DHTKD1, DLEU1, DNAJB12, DNAJC9, DNM2, DOCK6, DOK3, DPF1, DPY19L1P1, DSCC1, DTX3, DUS2, E2F1, EEF1AKMT3, EEF1G, EIF4EBP1, EIF4EBP2, ENDOU, ENTPD5,
EPB41L4A, EPB41L5, FAM193B, FAN1, FANCA, FASN, FFAR2, FOXC2, FOXE3, FOXJ2, FZR1, GCNT2, GEMIN2, GGA3, GLE1, GNPDA1, GRIN2B, GRK6, GRN, GTSE1, HDAC6, HEATR3, HEXA, HMGXB3, HNRNPA0,
HNRNPA1, HOXD9, HTR6, HTT, IKZF4, INTS14, IPO7, KALRN, KANSL3, KCNC3, KCNC4, KIF18B, KIFC1, KMT2D, KRT32, KRT35, KRT76, KRT84, KYAT1, LARP4B, LBX1, LILRA6, LIME1, LLGL1, LMAN1,
LOC100507424, MAML1, MAP1LC3C, MAP3K12, MAPKAP1, MAPKAPK2, MAPKAPK5-AS1, MARS1, MBD3, MBTPS2, MCM10, MCM2, MCM7, MCRS1, METTL1, MLL4, MOS, MPP2, MRPL12, MRPL49, MRPS16, MRPS18C, MTERF3, MTMR3, MTSS2,
MUC8, MXD3, MYH6, NACA, NCAPH2, NDC1, NEMP1, NEURL1, NEUROD4, NOC2L, NOL12, NOS1, NPAS3, NPFF, NPLOC4, NRF1, NSD1, NUDT21, NUP188, NUP214, NUP85, NUP88, OCLM, OGG1, OR5I1,
ORC5, OS9, PADI4, PAICS, PDE7B, PDGFB, PDPR, PDS5A, PGM5, PIDD1, PIGN, PIGO, PKD2L1, PKMYT1, PLEKHH3, POLDIP3, POLE, PPARD, PPP1CC, PPP2R5D, PPP6R3, PRIM2, PRKCSH, PRUNE1, PTBP1,
RAB27A, RACK1, RAD51C, RAD51D, RANBP10, RBBP9, RBMXL2, REEP2, RERE, RFC1, RFX1, RNF10, RNF31, RNF40, RPA2, RPIA, RPL13A, RPL17, RPL22, RPL36A, RPL39, RPL41, RPL7A, RPS14, RPS20,
RPS24, RPS27A, RPS3A, RPS6, RPSA, RRH, RRP12, RRP7A, SCAND2P, SCCPDH, SCNN1G, SDAD1, SF3B3, SIVA1, SLC19A1, SLC22A14, SLC2A8, SLC39A1, SLC5A2, SLC5A4, SLC66A3, SLC6A6, SMARCD1, SMG6, SMIM8,
SMO, SMYD5, SNX6, SPAG7, SSRP1, STRN4, TADA3, TAF6L, TAFAZZIN, TAS2R4, TBC1D2B, TBCD, TBX10, TIMELESS, TMEM109, TMEM209, TNFSF8, TOP3A, TPSG1, TSFM, TSPAN31, TSPAN9, TSPY1, TUB, UBAP2L,
UBE2C, UBE4B, UBXN1, UNC13B, UTF1, VAC14, VAMP5, VDAC3, VIPR2, VPS39, VPS4A, WDR62, XKR8, YEATS2, YY2, ZBTB32, ZC3H3, ZCCHC4, ZNF280B, ZNF282, ZNF324, ZNF384, ZNF507, ZNF576, ZNF839
